Set: Irinotecan (hydrochloride)_NCI-H2347
Species: Homo sapiens
Database: Harmonizome dataset Tahoe Therapeutics Tahoe 100M Perturbation Atlas
Description: Irinotecan (hydrochloride) perturbation in NCI-H2347 cell line (Tahoe Therapeutics)
Set type: drug perturbation
Association: gene-drug perturbation associations by differential expression of gene following drug perturbation
Measurement: gene expression by RNA-seq

Increased expression (100):
MYH9, GRB10, ACTG1, PLEC, FN1, RPL23, PGK1, EIF1, FAM13A, SLC2A1, TRIO, CLIP4, HLA-B, FLNB, KRT8, NDRG1, MAL2, GPRC5A, FNDC3B, HNRNPA1, LOC112694756, VEGFA, RUNX1, LIMCH1, TMSB4X,
CD109, KRT7, HSPA8, RNF145, SRRM2, CALR, P4HB, PPARD, RPL4, HNRNPA2B1, GFPT1, APLP2, EEF1A1, LAMB3, HLA-A, PLAU, SEC23A, ANKRD11, UBE2E1, OGA, KRT18, RPL9, HSP90AB1, NACA, RPS3,
SLC5A3, ZNF292, NAV2, CTBP2, RPL11, RPL35A, SMAD3, GARS1, TMED9, CCNY, SUPT5H, TPT1, SAMD4A, RPS19, AHDC1, BZW1, RPS12, COPA, BHLHE40, HELZ, PPP1R15A, MGST1, PTK2, ESRP1, SREK1,
ITGA3, PABPC1, TMSB10, FXR1, EIF4B, MYOF, ZNF148, RHOA, WSB1, AHNAK, COPG1, FLNA, FHIP1A, MPRIP, PCBP2, PRRC2C, DYRK1A, PFKFB3, QSOX1, EIF4H, MYL6, RPS20, EEF2, RPLP2, MSI2

Decreased expression (100):
- ITGA2 (integrin subunit alpha 2)
- HSPA5 (heat shock protein family A (Hsp70) member 5)
- HSP90B1 (heat shock protein 90 beta family member 1)
- POTEF (POTE ankyrin domain family member F)
- GAPDH (glyceraldehyde-3-phosphate dehydrogenase)
- ZFP36L1 (ZFP36 like 1 zinc finger CCCH-type)
- CALM2 (calmodulin 2)
- DCBLD2 (discoidin, CUB and LCCL domain containing 2)
- CCND1 (cyclin D1)
- PARP14 (poly(ADP-ribose) polymerase family member 14)
- MYO6 (myosin VI)
- DTNA (dystrobrevin alpha)
- LMO7 (LIM domain 7)
- SDC4 (syndecan 4)
- RPS2 (ribosomal protein S2)
- STAT1 (signal transducer and activator of transcription 1)
- NFKB1 (nuclear factor kappa B subunit 1)
- DSG2 (desmoglein 2)
- ASPH (aspartate beta-hydroxylase)
- RYBP (RING1 and YY1 binding protein)
- ABL2 (ABL proto-oncogene 2, non-receptor tyrosine kinase)
- IFIT3 (interferon induced protein with tetratricopeptide repeats 3)
- S100A10 (S100 calcium binding protein A10)
- VGLL3 (vestigial like family member 3)
- ELL2 (elongation factor for RNA polymerase II 2)
- SERPINB1 (serpin family B member 1)
- TAX1BP1 (Tax1 binding protein 1)
- PAPOLA (poly(A) polymerase alpha)
- ARL6IP1 (ARL6 interacting reticulophagy regulator 1)
- IFIH1 (interferon induced with helicase C domain 1)
- CD55 (CD55 molecule (Cromer blood group))
- OSMR (oncostatin M receptor)
- CD2AP (CD2 associated protein)
- ZNF207 (zinc finger protein 207)
- IFI16 (interferon gamma inducible protein 16)
- FBXO32 (F-box protein 32)
- DSPP (dentin sialophosphoprotein)
- ERBIN (erbb2 interacting protein)
- AREG (amphiregulin)
- ATP1B1 (ATPase Na+/K+ transporting subunit beta 1)
- CANX (calnexin)
- RAB7A (RAB7A, member RAS oncogene family)
- TFPI2 (tissue factor pathway inhibitor 2)
- PDLIM5 (PDZ and LIM domain 5)
- ZSWIM6 (zinc finger SWIM-type containing 6)
- ERRFI1 (ERBB receptor feedback inhibitor 1)
- DDX60L (DExD/H-box 60 like)
- TJP1 (tight junction protein 1)
- ARHGAP5 (Rho GTPase activating protein 5)
- PLSCR1 (phospholipid scramblase 1)
- F3 (coagulation factor III, tissue factor)
- SP100 (SP100 nuclear body protein)
- NPM1 (nucleophosmin 1)
- GOLGB1 (golgin B1)
- GOLT1B (golgi transport 1B)
- IL6ST (interleukin 6 cytokine family signal transducer)
- EIF2AK2 (eukaryotic translation initiation factor 2 alpha kinase 2)
- FBXO11 (F-box protein 11)
- TMEM123 (transmembrane protein 123)
- STEAP4 (STEAP4 metalloreductase)
- ARIH1 (ariadne RBR E3 ubiquitin protein ligase 1)
- MX2 (MX dynamin like GTPase 2)
- MKI67 (marker of proliferation Ki-67)
- WASL (WASP like actin nucleation promoting factor)
- RASA2 (RAS p21 protein activator 2)
- USP53 (ubiquitin specific peptidase 53)
- MYO1E (myosin IE)
- FAM3C (FAM3 metabolism regulating signaling molecule C)
- ANXA1 (annexin A1)
- CLTC (clathrin heavy chain)
- SPAG9 (sperm associated antigen 9)
- MX1 (MX dynamin like GTPase 1)
- IFI27 (interferon alpha inducible protein 27)
- COXFA4L3 (cytochrome c oxidase associated subunit FA4L3)
- PPP2CB (protein phosphatase 2 catalytic subunit beta)
- CTNNB1 (catenin beta 1)
- DDX60 (DExD/H-box helicase 60)
- CSNK1A1 (casein kinase 1 alpha 1)
- SLC38A1 (solute carrier family 38 member 1)
- SEMA3A (semaphorin 3A)
- PELI1 (pellino E3 ubiquitin protein ligase 1)
- TXNRD1 (thioredoxin reductase 1)
- CCNL1 (cyclin L1)
- STK17A (serine/threonine kinase 17a)
- BAZ1A (bromodomain adjacent to zinc finger domain 1A)
- FTL (ferritin light chain)
- UGDH (UDP-glucose 6-dehydrogenase)
- EXT1 (exostosin glycosyltransferase 1)
- GPBP1 (GC-rich promoter binding protein 1)
- ARHGAP20 (Rho GTPase activating protein 20)
- HMGA1 (high mobility group AT-hook 1)
- IFIT2 (interferon induced protein with tetratricopeptide repeats 2)
- PNRC1 (proline rich nuclear receptor coactivator 1)
- LAP3 (leucine aminopeptidase 3)
- MED13 (mediator complex subunit 13)
- CBL (Cbl proto-oncogene)
- IGF2BP2 (insulin like growth factor 2 mRNA binding protein 2)
- CHD1 (chromodomain helicase DNA binding protein 1)
- ANKHD1 (ankyrin repeat and KH domain containing 1)
- EGR1 (early growth response 1)
